Organism: Homo sapiens
Source: Enrichr library L1000 Kinase and GPCR Perturbations
Set type: genes differentially expressed after knockdown, knockout, mutation or overexpression of the named gene
Resource: https://clue.io/

Up-regulated or higher (300):
AP4E1, SRSF10, SPTAN1, DGCR11, TIMM8A, BICRA, C2CD2L, GFM1, HMG20B, TMOD3, LPCAT4, SKIL, ZNF780B, SMR3A, TMEM39A, SPIDR, NOP16, SLC35H1, TMEM177, RPS14, RBM34, STAMBPL1, DVL2, MBOAT7, TAF4,
C14orf93, RUNX1, EEF1E1, NXF1, TMEM268, B3GALT1, TCF15, SLC45A2, ZNF816, AFDN, VPS11, TXNDC9, RC3H2, TNR, PCDH11X, HABP4, SNTB1, SUV39H2, MINDY2, GTF2A2, BRF2, TRPM1, RBM4, NDUFA5, NUP160,
ASMT, LOC100507009, ATF7, POLR1F, MRPL57, MYLK, DNAAF5, CLCC1, CEP170, FAM131B, AGO1, RPL27, INSIG1, ZDHHC6, EHD3, BRIX1, HCRTR1, SARDH, CTAGE1, NDUFA8, ECE2, TBC1D2, UPK1A, MRTFA, RAD23A,
SENP6, UCN, MAPKAPK5-AS1, LOC100507619, RREB1, RAB9BP1, ADRA1D, ZNF606, CARF, PGAP3, RPL17, TRGV5, ZNF549, TTI1, PLXNA1, LHX1, KLHL1, SPATA31F2P, PFDN1, H3C6, MGC12488, MOS, UBP1, TRPS1, SLTM,
SNHG3, PAK1, GP5, CARS2, PRX, INTS13, FXN, ZCCHC14, OCLM, DNAJC16, ZNRD2, SCN4A, KCNB2, TMEM43, SPTSSA, RAB3GAP2, HES2, PHF8, SUMO2, RUBCN, VTI1B, DNPEP, SMAD6, FBXO4, IFNA6,
DGCR8, EXOC2, SPACA1, FASN, ACACA, RAD21L1, RFXAP, DMP1, ID2B, FGF18, MC3R, H3C3, RNF185, SLC25A30, SLC25A16, USP49, RPS15, CMKLR2, OTUD7B, USP8, PLSCR2, EXOG, ZFHX2, HSF2BP, CEP83,
ZNF783, CDK8, ELOB, INVS, HDGFL3, NTNG1, RUFY1, UBE2D2, PAX3, ZSCAN5A, FOXD3, CUL2, NDUFAF5, AMELY, SH2B1, VAMP4, CENPT, ZNF623, SMR3B, TSPAN12, CDH12, BMP8B, TIGD6, LSR, MNAT1,
POFUT2, ANKMY1, CSF2, PVT1, TSN, MTERF1, TFB1M, HRH4, ZFP64, SEC24B, TIMM22, TOPORS, NOL10, UFM1, BRIP1, CHML, ZC3H13, PSMA4, MRGBP, PIP4K2B, PLPPR3, CYP2U1, REST, RALGAPB, TLX1,
GH1, NPBWR2, OR2F1, ARF5, ZFP30, POLR1D, ASB4, ACAD10, FNDC3B, MTRF1L, IKBKE, FKBP1A, PSD4, ANGEL2, WDHD1, ZNF446, COPG1, APBB3, PABPC4, CACNA1G, RNF6, NAGLU, CC2D1A, MCF2L, PMCHL1,
LPP, DCTN1, SLC17A4, TESK1, KRT7, ZNF142, RCE1, GPT, MEOX2, RARS2, ZNF480, ALKBH4, SDF2, ZXDB, ESRRB, NOL3, CHCHD3, PPP2R1A, PHC3, PARPBP, SUPT6H, FBXO21, FAM174B, SKIC3, LIMK1,
MOGS, DCTPP1, CIAO1, DNAJA3, CCDC106, CHRNE, NKAPD1, MSI1, SH2D3C, NIP7, NOL9, EIF1B, OAZ3, LIMA1, DPY19L4, SLC9A2, PDCD2, PSMD9, ZCCHC4, MTSS2, ZNF234, NDUFB7, P2RX3, OTOF, TNIP3,
GID4, BMP3, ZNF702P, TAS2R9, ELF2, ZNF81, CDK13, MTO1, C1D, NDUFC2, TAS2R7, FUT7, RGS16, QTGAL, SLC9D1, SGCB, FASTKD3, EWSR1, SLC9A3, SNU13, GTF2F2, FAM168A, RBM4B, RPAP2, NEUROG1

Down-regulated or lower (300):
MYRF, ABRAXAS2, RUNX2, CCNT1, UBE2D3, IGF2R, PDE1C, AMIGO2, METTL3, NUCB2, SLC6A16, TRIM46, SERPINA6, PRDM10, GPR173, RSPH6A, MAGEC3, EEF1A2, PRDM16, PACRG, NTN1, GOLT1B, LOC100506571, ADAM5, CSN3,
FRS3, TCF20, MTNR1A, ENTPD3, PPEF1, RAB5A, DYNC2H1, NXT1, PLEKHA6, ETFDH, TRAF6, NGDN, IL37, BCR, USP14, LMO3, PLEKHM2, CCZ1B, MST1R, NDUFA9, ZMYND10, ERI2, FBXW7, AVPR1B, CLDN8,
ADARB1, NFX1, CWF19L1, TUBA1A, AKAP13, HTR3B, RERE, PPM1D, TUBGCP5, TOR3A, CRYGC, RALGPS1, CER1, POLR1E, P2RY4, MED8, GOLGA8G, ZKSCAN4, ALG13, TMEFF1, DUSP21, BDH2, NETO2, RAB40AL, NEFM,
CNGA1, COL13A1, PC, GRB10, CNOT2, LY6G6E, CLIC1, PLEKHA5, HACD2, MAEA, NDUFA13, IFNA10, IER3, PAGR1, POLDIP3, UBOX5, FOXN3, CRH, ATP6V1E1, SGCD, TNFRSF10D, IKBKG, SSX2IP, SLC66A1, INPP1,
CTRC, POLR2C, WLS, PRIM1, OR3A1, SIRT3, MCPH1, LCAT, ITGA2, HAPLN2, KCNE1, EML1, WDR19, HIVEP3, COIL, PNMA2, ZNF208, TTC12, C13ORF41, SEC14L4, EPHA1, LOC51145, CIAO2B, MAPKBP1, ERN1,
PXN, ATP2B3, RSPH14, LOC100507284, AMBRA1, CFAP298, MKRN7P, CAPN2, MARCO, P2RX2, TYW2, CNTLN, DNAJA4, RPS6KB1, APH1B, RNASE1, TPSD1, GRK1, NR1D2, EPB41L5, SOX21, ST18, FAM186A, PLOD3, GML,
ULBP2, GLRA1, AP4M1, ORC3, SH3PXD2A, EXT2, NDUFAF3, SMG7-AS1, SLC7A8, NUDC, NUPR1, PFKFB1, TSPAN15, PLAAT3, IFNB1, CDC23, GIMAP6, MAPK9, ITPKB, SLC12A5, ABCC9, CNTNAP2, FMO4, WDR59, IRGC,
MAFG, ZNF215, S1PR4, TJP1, RIN3, RIPK4, OR12D2, AMOT, BTC, SLC38A12, SZRD1, CYB561, CFAP410, MED13, ABCC1, MAGEB4, FXYD5, CHST3, MOSPD3, MNMIP1, SAFB, POLA1, TTK, BMP8A, SRC,
KLK15, ESPL1, TTLL7, EFNA3, OR5I1, TSPY1, HGFAC, VIM, ERBB3, COL8A1, TNFAIP8, ARAF, DMBT1, PML, TES, LOC157562, AKAP6, LAMC3, SERPINE1, MBP, MACROH2A1, PNPLA6, CLDN4, ASTN1, PRKCG,
DNAAF1, TBK1, GATA3, GRM5, MACO1, P2RX6, KLHL22, RAMP1, GDF2, PRAMEF11, EIF3G, GSTM5, CYP2C19, TRIM3, VN1R1, MEAK7, RAB8B, PIDD1, EFNA2, REM1, H4C4, CUZD1, APOLD1, IHH, SCRT1,
STAP2, CCDC40, EGFR, GTF2H3, MCC, PNLIPRP1, SPINK5, IMPG2, PRC1, CCAR2, EDC3, TEDAR, TUBB2A, KRT18, RNF126, SERPINB5, TCP10L3, HDAC3, CAND1, KRT9, PEX16, ZNF358, CDT1, GUCY1A1, KIFC1,
COPA, IFRD2, CRY2, CLDN18, GOLGA8A, REG1CP, CBLC, ASCL3, YKT6, CCDC87, PLIN2, PLCG1, CNGB3, GTPBP10, DRC4, FOXN1, DUS2, ALX4, DCHS2, H2BC15, PPP1CA, MTHFD1, IL36R, MAPK8IP1, PLCL2

Gene set: FES knockdown 96h HCC515
